Organism: Homo sapiens
Source: Enrichr library LINCS L1000 Chem Pert
Set type: genes differentially expressed after treatment with a drug or compound
Resource: https://clue.io/

Up-regulated or higher (88):
ADO, AIM2, ALDOC, ALX3, AMACR, APOE, ARAP3, ARID4B, ASXL2, ATP6V0C, ATXN1, BEX4, BHLHE40, BIRC5, BMP7, CAPG, CCDC170, CCDC30, CD3G, CD4, CD40, CDK11A, CES2, CIAO3, CLASRP,
CPNE6, CPOX, CTTN, CYRIA, CYTH1, DYNC1LI2, EDA, EGR4, EIF2B5, ENDOU, EXOSC7, FAM149B1, FOLH1, FUT6, FZD8, GOSR1, GPX7, HDAC6, HEMK1, HFE, HGD, HIF1AN, HLA-B, HOXA10, IL16,
IL1B, ITGB1, KCNK1, KIAA0040, KRIT1, LIPA, LSM14A, MAP3K4, MYO1F, NCOA3, NDUFS3, NPC1, NPR1, NPRL3, NR0B1, NUP214, PCBD1, PLEKHH3, POU4F2, PWP1, RFC2, RPL23AP7, SCAMP1, SESN1, SIGLEC8,
SPEN, TBC1D1, TES, TIMP2, TM2D3, TOMM70, UBQLN2, VPS28, XYLB, ZKSCAN5, ZNF821, ZNF83, ZNF862

Down-regulated or lower (268):
CHL1, ANAPC5, AKR1C2, CD7, EP400, DNPH1, FLJ42627, ERG28, CARMIL1, AOC3, PKP3, IGF2R, NRG1, CD55, ADH5, EFNB1, IGFALS, JUN, GTF2E1, MAN2B1, EIF3M, ZXDB, XBP1, DPT, GSTT1,
CENPC, ENSA, TMEM74B, SUGCT, ERLIN1, CRY2, GAB2, COLGALT2, ANPEP, EMG1, EPRS1, FDFT1, GAPDH, GPR88, CIZ1, DEXI, APOL5, ARL4C, XK, DUSP26, COPB2, ERBB2, BCL6, ZC3H7B, AP3D1,
LBR, CRK, DST, DCK, DBR1, CLOCK, CCDC144A, TRIM2, MNAT1, CHCHD7, GPRASP3, PPP1R17, CA12, CD53, ABCF3, ERG, EDNRA, APBB2, AMZ2, NKAPD1, CRB1, CRADD, DICER1, CD6, CD300A,
HRH3, DNAJC9, HUS1, EYA2, DMWD, CRTC3, TENT4A, STIMATE, C1GALT1, AKAP7, GJA8, HEPH, GBE1, ARHGAP35, CNPY2, ITGAE, CD36, C1orf56, POP4, BIRC2, FUBP1, BBS9, AKAP13, CCDC81, PTPRC,
GOLPH3, GRN, BLCAP, CEP68, SLC2A6, CUL5, IL17RC, ZBED8, GDI2, RRN3, CYP2W1, DSP, GABBR2, CBFA2T2, C5, BABAM2, NPY, RBMXL2, FLAD1, MMP1, CSNK2A1, CLN3, AMOT, PSMD9, GTF2H2B,
CAND2, APPBP2, TIMCC, MTF2, ERAL1, IGLV2-23, GPR12, HERC5, PGGHG, BZW1, DRAM1, BUB1, EPAS1, FOXI1, CFAP410, GADD45B, BAZ2A, CNKSR1, GJD2, OSER1, IDH3G, CNTFR, BBIP1, ARHGEF16, DSG2,
CHST5, CORT, PTGES, DBNDD1, BLOC1S1, CLU, ALDH8A1, SSBP2, CLTA, CPA2, HESX1, ANK1, ZDHHC6, CGREF1, HADHA, CCDC92, FOXO4, MEF2C, ALDH18A1, CDC42EP1, SNX6, CREM, DNAJB1, DLGAP4, CACNA1D,
SUB1, RADX, TCAF1, PDLIM1, MIA2, BATF, ADRB2, IL22RA1, CS, ADO, AVPR1B, CLASP2, GID8, FNDC3B, ALAS1, CALHM2, GTF2H3, DPY19L2P2, NAV2, LCOR, MAPKAPK5-AS1, DRD1, ANXA11, NUP133, ASMT,
CTDSP1, RAP1GAP, SMARCA4, VCAN, SIRT3, RHPN1-AS1, TMED10, PTK2B, FAM90A1, MTCL1, SLC5A6, ADSS2, ACSF2, TP53, CCNA1, RETREG2, CLDN7, OLFML2B, ABCF2, DHRS7, DENR, CR2, H2BC8, KNOP1, RAB1B,
GSDME, AGL, ENTPD1, NAXD, ELK4, ARHGAP28, PLS1, BARD1, FAM135A, ANK2, CBLL1, LDAH, APC2, DHX9, CTDP1, EHD1, DACH1, CSAD, GRM4, CAPN1, ABI2, CD247, TJP1, CACYBP, CDK2,
ATAD2, SGF29, ANKMY1, RRP8, ZNF79, GPAA1, POLD4, ABHD2, C9, COL16A1, NOTCH1, TIPARP, CHN2, ZNF132, CORIN, PUF60, DNAH3, BARX2

Gene set: CPC006 HA1E 24H-emetine dihydrochloride hydrate (74)-0.63
